Organism: Homo sapiens
Source: CM4AI KOLF21J CRISPRi Gene Perturbation Atlas, Harmonizome

Up-regulated genes (262):
A1CF ABCC6 ACE2 ACP7 ADAM7 ADGB AGAP9 AKR1D1 ALDH3B1 ALOX15 ALX1 AMDHD1 ANKDD1B ANKRD61 ANKRD7 APOL1 ARHGAP30 ARMH1 ARMH2 ARSI ATOH8 ATP8A2 ATP8B2 AVP B4GALNT1
BCAS2 BCO1 BTBD16 C10orf105 C11orf96 C1D C1orf87 C6orf58 CA9 CAMK2B CATIP CCN6 CCR3 CCR8 CD48 CD8B2 CFAP36 CFAP74 CH25H CHD9NB CHI3L1 CIMAP2 CIST1 CKAP2 CLXN
CMPK2 COASY COL26A1 CPHXL2 CRB1 CXCL17 DCTN6 DGKH DKK1 DNAH14 DNM1 DPP3 EBF3 EGR2 EIF3J ELFN2 EPHB3 EXOG EZHIP F7 FAM161B FAM163A FAM3D FBXO39 FBXO40
FCN3 FLNB FMO1 FOS FOXN4 FPR3 GABRD GABRR3 GBA3 GBX2 GDNF GDPD3 GDPD4 GFI1B GNG3 GNG7 GNGT2 GOLGA8K GOLGB1 GPC6 GPR18 GPR21 GREB1 GREM1 GRIN3A
GYS2 H1-8 HACE1 HIP1R HKDC1 HLF HTRA4 HYPK IFITM10 IFNLR1 IGFL4 IL37 INSM1 IRX5 JAML KAZALD1 KCNJ1 KCNJ4 KCNJ9 KCNMB1 KCNN4 KCNRG KLHL6 KRT13 KRT72
KRT80 LAPTM5 LCT LOC102724877 LPA LPIN1 LRRC37B LRRC55 LSMEM1 MAG MANBAL MAPKAP1 MCCD1 MOAP1 MOXD1 MPHOSPH8 MPP7 MRPL42 MRPL46 MS4A4A MS4A6E MSGN1 MSI2 MYF5 MYLK2
MYOC MYOCOS NAT2 NCCRP1 NKD2 NNAT NOL3 NOX3 NPR3 NR4A3 NTRK2 NUGGC NUP58 OBSL1 OLFML1 OR13G1 OR1F1 OR2B6 OR2J2 OR52N5 OR52P1 ORM2 OSR2 OTOR OTX1
PAX9 PCDH8 PCDHAC1 PDCL PDE6C PDK4 PHACTR3 PIP4K2C PNMA5 POU4F2 PRR29 PRSS36 PTGFR PTH1R PTH2 R3HDML RAP2A RASGRP3 RIN1 RNF17 RNF183 RP9 RTN4RL1 RTP4 S100Z
SCN2A SCRG1 SERPINA5 SERPINE3 SHE SIGLEC15 SLC22A16 SLC26A1 SLC5A5 SLC5A7 SLC6A13 SLC9A2 SLX1A SMC1A SOX1 SPIN1 SPOCK2 SRD5A2 SSBP3 STOX1 STX11 STYXL2 SYT5 TBC1D21 TENT5D
TEX12 TFG TGFA TGM4 THOC2 THRSP THSD8 THTPA TMEM120A TMEM236 TMPRSS11D TMPRSS12 TNFAIP3 TNFRSF9 TRIM77 TSR2 TTN TWSG1 TXNDC2 UBXN10 UTS2R VN1R1 VPS13B WDFY4 YTHDF1
YY2 ZAR1L ZBED6 ZC3H8 ZNF229 ZNF292 ZNF516 ZNF541 ZNF648 ZNF665 ZNF726 ZNF790

Silenced gene: PARG
